Compound: rifampicin
Species: Homo sapiens
Database: DSigDB
Evidence: expression signature from Connectivity Map microarrays

Down in HL60 cells (1):
- LINC00273 (long independently transcribed non-coding RNA 273)

Up in MCF7 cells (5):
- ATM (ATM serine/threonine kinase)
- ESR1 (estrogen receptor 1)
- GNL3L (G protein nucleolar 3 like)
- HMGCS1 (3-hydroxy-3-methylglutaryl-CoA synthase 1)
- ZNF652 (zinc finger protein 652)

Down in PC3 cells (2):
- PTGER3 (prostaglandin E receptor 3)
- RBPMS (RNA binding protein, mRNA processing factor)
